Organism: Homo sapiens
Source: Enrichr library LINCS L1000 Chem Pert
Set type: genes differentially expressed after treatment with a drug or compound
Resource: https://clue.io/

Up-regulated or higher (87):
COX7C, NPTN, DYNC1LI2, KHDRBS3, PKLR, INTS9, NCR3, RREB1, PDK3, LAMP2, PAX4, NEMP1, PIGF, ZBTB24, BAG3, IGKC, TAPBPL, NBR1, TBC1D1, RBM42, PATJ, KAT7, NPEPL1, WNT7A, RENBP,
PBX1, PRCP, NASP, HSPA1L, PPIA, KDM4A, HAVCR1, ITGB1BP1, GRIK1, TRAM2, KCNJ12, ULK2, NR4A2, ZC3H7B, TALDO1, DTNA, IDH3B, ARHGAP19, SORBS3, PDLIM4, MAU2, NR4A1, NOX4, HTR5A, C11orf71,
BTF3P11, PAGR1, IFNGR1, MEIS3P1, PTMA, WSB2, CPD, ANXA4, PRPF18, LY75, RASGRP2, MAP2K2, ABCA1, PPFIBP2, RRAGA, ASAP2, MTMR7, IFT81, MARS1, TANC2, NRXN2, CCDC59, SIRT3, WASHC3, TCF12,
CDC14A, UBR7, MT1G, C5, RPA1, REEP4, CCKBR, PLCE1, KCNJ1, IDUA, CAPRIN1, PRY

Down-regulated or lower (47):
ABCD1 ABCG1 ADGRB3 AKR1C1 ASB1 ASS1 ATP9A ATXN7L1 BMP2K BTC C2CD2 C2orf72 CALM1 CASKIN2 CASP3 CCT3 CD86 CFLAR CLUL1 CPNE6 CSTF1 DDX19A DEGS1 DENR DEPDC5
DLEC1 DNAJC4 ESS2 FH FXYD6 GFI1B KIF14 MRPS16 NTRK2 NUP133 PCM1 PIN1 PSME2 RETREG2 STAT5B TFDP1 TIMM17B TMCO1 TPD52L2 TRIM2 TSPAN6 ZDHHC6

Set: CPC014 PC3 24H-stk249718-10.0
